# ERK5-IN-2_HT-29

Organism: Homo sapiens
Source: Harmonizome dataset Tahoe Therapeutics Tahoe 100M Perturbation Atlas
Set type: drug perturbation
Association: gene-drug perturbation associations by differential expression of gene following drug perturbation
Measurement: gene expression by RNA-seq

ERK5-IN-2 perturbation in HT-29 cell line (Tahoe Therapeutics)

Increased expression (100):
EXT1, LMO7, IGF2BP2, FOSB, EXPH5, ABTB2, ZSWIM6, TJP1, FTH1, SMAD3, ADARB1, AFF1, TNFRSF21, MYO1E, ATXN1, PPP1R15A, EEPD1, FTL, PTPRK, MBNL2, HIVEP2, INTS6, SGMS2, EMP1, SIK3,
EEF2, FNDC3B, LOC112694756, PELI1, DNAJC3, MYH14, ERRFI1, PDLIM5, GOLGB1, TLE4, MARCHF3, EEF1A1, NCEH1, KRT20, NEDD4L, AGAP1, SEMA4A, POF1B, PDZD8, RFX2, SAMD4A, TMEM65, CTBP2, EIF3H, KLF5,
CYSTM1, MYADM, CCNYL1, KRT18, TRIB1, IARS1, RPL23, GAREM1, NTN4, EEF1G, RASEF, NEBL, SLC7A1, ERN1, ARHGAP42, ARIH1, SPTBN1, HIVEP1, RPS12, RTN3, RPS3, MYO5B, PRR5L, ANXA1, RND3,
KRT8, HSP90B1, FBXO32, RPS16, ATF3, VEGFA, TUFT1, GCLC, DST, FAT1, RPL11, NEDD9, RPL21, LAMA4, NT5DC3, KLF6, SLC7A11, EFNB2, RPL3, EGFR, ARHGEF12, PLEKHA6, SLC2A1, HSP90AB1, LDHA

Decreased expression (100):
- NDRG1 (N-myc downstream regulated 1)
- PTMA (prothymosin alpha)
- PLAUR (plasminogen activator, urokinase receptor)
- TPT1 (tumor protein, translationally-controlled 1)
- NAMPT (nicotinamide phosphoribosyltransferase)
- ATP1B1 (ATPase Na+/K+ transporting subunit beta 1)
- ZMYND8 (zinc finger MYND-type containing 8)
- ITPKC (inositol-trisphosphate 3-kinase C)
- NECTIN2 (nectin cell adhesion molecule 2)
- SAMD12 (sterile alpha motif domain containing 12)
- ZNF292 (zinc finger protein 292)
- STK24 (serine/threonine kinase 24)
- RAD21 (RAD21 cohesin complex component)
- LYZ (lysozyme)
- PTK2 (protein tyrosine kinase 2)
- PABPC1 (poly(A) binding protein cytoplasmic 1)
- TM9SF3 (transmembrane 9 superfamily member 3)
- ZMYM2 (zinc finger MYM-type containing 2)
- PGK1 (phosphoglycerate kinase 1)
- THOC2 (THO complex subunit 2)
- YWHAZ (tyrosine 3-monooxygenase/tryptophan 5-monooxygenase activation protein zeta)
- HNRNPA2B1 (heterogeneous nuclear ribonucleoprotein A2/B1)
- CD2AP (CD2 associated protein)
- PAN3 (poly(A) specific ribonuclease subunit PAN3)
- NF1 (neurofibromin 1)
- CTTNBP2NL (CTTNBP2 N-terminal like)
- SLC12A2 (solute carrier family 12 member 2)
- CENPF (centromere protein F)
- PRELID2 (PRELI domain containing 2)
- ASPH (aspartate beta-hydroxylase)
- PIK3C2A (phosphatidylinositol-4-phosphate 3-kinase catalytic subunit type 2 alpha)
- PNISR (PNN interacting serine and arginine rich protein)
- NT5C2 (5'-nucleotidase, cytosolic II)
- C6orf132 (chromosome 6 open reading frame 132)
- LOC102724023 (glutamine amidotransferase class 1 domain containing 3B)
- MKI67 (marker of proliferation Ki-67)
- ITGB1 (integrin subunit beta 1)
- SEMA4B (semaphorin 4B)
- CDK19 (cyclin dependent kinase 19)
- RTN4 (reticulon 4)
- PTPN12 (protein tyrosine phosphatase non-receptor type 12)
- NIBAN2 (niban apoptosis regulator 2)
- SLC45A4 (solute carrier family 45 member 4)
- RPS6 (ribosomal protein S6)
- ID1 (inhibitor of DNA binding 1)
- ARPC2 (actin related protein 2/3 complex subunit 2)
- POMP (proteasome maturation protein)
- MYO6 (myosin VI)
- JUP (junction plakoglobin)
- TNFRSF10B (TNF receptor superfamily member 10b)
- OGA (O-GlcNAcase)
- NAALADL2 (N-acetylated alpha-linked acidic dipeptidase like 2)
- VIM (vimentin)
- SETD5 (SET domain containing 5)
- ACTR2 (actin related protein 2)
- TMEM123 (transmembrane protein 123)
- NPEPPS (aminopeptidase puromycin sensitive)
- WASF2 (WASP family member 2)
- RBM39 (RNA binding motif protein 39)
- PTP4A2 (protein tyrosine phosphatase 4A2)
- ACTN4 (actinin alpha 4)
- SEC31A (SEC31 homolog A, COPII component)
- HMGB1 (high mobility group box 1)
- P4HA1 (prolyl 4-hydroxylase subunit alpha 1)
- CAPZA1 (capping actin protein of muscle Z-line subunit alpha 1)
- CCSER1 (coiled-coil serine rich protein 1)
- MYL12A (myosin light chain 12A)
- DEK (DEK proto-oncogene)
- DIAPH2 (diaphanous related formin 2)
- UBR5 (ubiquitin protein ligase E3 component n-recognin 5)
- MSN (moesin)
- EML4 (EMAP like 4)
- WDR45B (WD repeat domain 45B)
- TMEM87A (transmembrane protein 87A)
- IQGAP1 (IQ motif containing GTPase activating protein 1)
- DENND4C (DENN domain containing 4C)
- ZKSCAN1 (zinc finger with KRAB and SCAN domains 1)
- LRRFIP1 (LRR binding FLII interacting protein 1)
- ANKRD10 (ankyrin repeat domain 10)
- KRT19 (keratin 19)
- CEP95 (centrosomal protein 95)
- H1-0 (H1.0 linker histone)
- SMURF1 (SMAD specific E3 ubiquitin protein ligase 1)
- UBA6 (ubiquitin like modifier activating enzyme 6)
- TAX1BP1 (Tax1 binding protein 1)
- RAB6A (RAB6A, member RAS oncogene family)
- LPCAT2 (lysophosphatidylcholine acyltransferase 2)
- ACSL3 (acyl-CoA synthetase long chain family member 3)
- GNAS (GNAS complex locus)
- TBL1XR1 (TBL1X/Y related 1)
- DCAF7 (DDB1 and CUL4 associated factor 7)
- RNF213 (ring finger protein 213)
- TCF12 (transcription factor 12)
- CYP1B1 (cytochrome P450 family 1 subfamily B member 1)
- DNM2 (dynamin 2)
- CLTC (clathrin heavy chain)
- TJP2 (tight junction protein 2)
- RAB20 (RAB20, member RAS oncogene family)
- PIAS1 (protein inhibitor of activated STAT 1)
- CAMK2D (calcium/calmodulin dependent protein kinase II delta)
